K562 FILGOTINIB 100NM 24H
Homo sapiens, Enrichr library Sciplex Drug Perturbation Signatures 2025

Set type: genes differentially expressed after treatment with a drug or compound
Resource: https://jaspar.elixir.no/

Up-regulated or higher (498):
DNAJC6, NF1, RPS6KA3, MSI2, THSD4, RPL15, DDX49, FAM13A, CPEB4, SPECC1, PECAM1, IQGAP2, TXNRD1, KDM6A, EPC1, XIAP, CHD9, NIPBL, RREB1, SLTM, DYNC1H1, PUS7, RACK1, SERGEF, ATF6,
GLS2, UBE2D2, CMC4, MFSD12, CDC37, HERC2, MRPL21, EIF4E, GULP1, GMPR, METTL15, BDP1, CREB3L2, CLASRP, IGF2BP1, AGAP3, PDIA5, TM9SF4, RTN4, RPL13A, MARK3, MAST2, KIF21A, RABGAP1L, EGLN1,
ARHGAP5, ADCY10, SMIM7, DNAJC8, TDG, ABL2, DOCK5, NCOA1, KLHL20, RPS14, MATR3, GATAD2B, ADAMTSL4, RAD23B, TMEM50A, ABO, FYN, HNRNPR, USP15, ATP6V1A, PMEPA1, SYNCRIP, PITPNA, ADGRV1, SENP1,
DNPEP, RPS5, ITFG1, HELQ, ACVR1, NR6A1, FARP2, ZC3H4, SLC25A17, CALU, AGMO, TAOK3, GSK3B, ZEB2, UBA52, TBC1D2B, RABEP1, DGKD, ANTXR2, NLRP1, ZNF277, SASH1, EZR, TASP1, RCC1,
CRTC3, OXNAD1, KIAA1958, FBL, KMT5B, ARL8B, FBXO42, XPO4, SLC7A11, ITGB1, CTCFL, TCF12, TPI1, ARID3A, TMEM184C, TRPS1, DENND4B, NBR1, GCN1, TRIM24, BCR, MED27, DHCR7, RICTOR, TMED9,
CNTNAP2, TOP1, RFX3, CHST11, HDLBP, URB1, LATS1, RBMX, PANK3, GPC5, ZC3HAV1, ABCC3, SUMO2, EP400, PRKCA, NDUFA10, BCOR, SRSF10, ANKRD12, BRD4, LMBR1, RPL19, DNAJC1, TXNL1, GAPDH,
RRBP1, DLGAP3, NFX1, LPP, SNX1, TPM4, MYO1E, FXYD5, RPS23, DCP1A, KIAA1328, KLHL5, CALN1, CORO1C, VTI1A, MCTS1, DTL, ATXN7, CFDP1, GIGYF2, E2F6, LETMD1, INTS6, MARCHF7, UBE2B,
NGLY1, PHTF2, RELN, GRAMD4, NCOR1, RNF138, TGFB1, ZRANB3, AHI1, JMJD6, NUP210L, NFIA, UBR2, ZNF518B, RHBDD2, RNF217, UBQLN1, MOGS, PDE8A, KLHL36, SYNJ2, CD63, CCNK, UVRAG, ABCC1,
KDM3B, ALG8, TET1, RSF1, RIPOR3, AVL9, IST1, SLC13A3, EDF1, DMTF1, UBE4A, SUPT3H, KCNMA1, WNK1, ELF2, NAA15, COPS3, HM13, USP34, HSPD1, HNRNPC, KYNU, CREB1, PPIL2, ACSL3,
NUDCD1, SLC5A3, ZNF586, LOC112694756, NUP107, FANCA, SMURF2, PSMC2, SF3B1, IL6ST, ODR4, ERP29, STIM1, TRA2A, NQO1, KANSL1, TOX4, ARHGAP35, PDE4D, MGST1, AMBRA1, ST7L, RPS6, ATXN2, BPTF,
LDHD, GDNF, LMTK2, ARHGAP26, GBE1, EIF2S2, TBC1D22B, HERC1, IGF2BP2, AQR, BRWD1, UBAP2, CSNK1G2, ZNF609, NUP54, PUM1, RPL11, ICE1, PPP6R3, RFC3, GPR158, RBM26, CYCS, INSIG1, ABCC4,
ATRX, SNX14, BNIP3L, ADAM17, IMMP2L, RAD18, SLC6A8, SOD2, BAIAP2L1, TRIP12, ICMT, WDR37, TFDP2, CMSS1, CLU, FRYL, IDI1, PROC, WDR36, PICALM, NKAP, SLA2, SRRM2, YARS1, AMFR,
LIN9, TMOD1, CDK13, DNAJC11, UBN2, ITGB5, THUMPD2, PTK2B, LYN, LPIN2, SPPL2A, SORT1, STK24, AGO2, KIF5B, SCFD1, SIK3, UBAP1, SLC43A1, FUS, PDIA3, SSH2, DEK, TNRC6A, DSCAM,
EIF3A, KIAA0319, PDCD11, RHD, TMEM260, CDK17, BCAS3, TXNIP, SLC25A21, RBM39, ALDH1A2, MAP4K3, RBM19, DYRK1A, EFTUD2, ZBTB20, MRTFA, HSP90AB1, BRIP1, CBFA2T2, DHX15, ZNF431, SAMHD1, TRIM44, TCF20,
NUP205, DENND4A, SIL1, SORBS1, ANKRD17, TXNDC11, GOLGA4, WDFY3, MACF1, ISG20L2, PIK3CB, ATAD2, PKN1, AFTPH, UBE3C, CEP350, TCF7L2, AGAP1, GNA12, UBE2D3, GTPBP4, ADNP, RMND5A, SACK1A, LIMD1,
SCD, RLF, HDAC8, MYO18B, RNF115, RPL35A, SEPTIN6, USP54, SF3B3, SRBD1, RB1CC1, ATP1B3, ZFPM1, GCLC, FGD6, TPX2, TAB2, PIAS1, HBG1, AARS1, COPA, AP3B1, ACBD3, TBCA, KMT2D,
ZC3H18, SMG1, INTS7, RAB2A, RPS6KA5, MON2, NUFIP2, ACACA, YES1, VIM, UBTF, SON, UGGT1, SLC30A5, CRKL, SNX6, MARCHF3, RBM33, HELZ, ANAPC1, ALDOC, ARID4B, TAF3, ZFC3H1, RNF103-CHMP3,
SH3GL1, TACC1, PARD3, MICAL3, RRM2B, POLA1, KIF2A, PPP2CB, CCDC138, ANAPC5, AMMECR1, TMEM135, NOP2, DYM, LY6E, SNX31, KIAA0232, NVL, MZT2A, CLSPN, XPO7, TNRC6B, SMCHD1, VPS26C, ATP5MG,
COQ4, EPB41, CDK19, SCFD2, TUBD1, PTGES3, MPHOSPH9, LARP4, UTRN, ERC2, GABRG3, DGKH, LSM14A, RALGAPB, TXK, ARL15, GTF2H1, EZH2, EHBP1, WDR26, WDR33, ORC4, PDSS2, PRKD2, CNOT1,
AFF1, ST13, STAT5B, FAM222B, NKTR, MACROD1, IQCB1, GTF2IRD1, RNF111, ZNF124, SEC24A, BTF3L4, PCNT, TBC1D32, ERMP1, SPAG9, KMT2E, DOCK9, CCDC85C, CSNK2A2, CCDC91, SQSTM1, MARCHF1

Down-regulated or lower (500):
DNMT3B, ERBIN, PARPBP, ANXA11, DHDDS, SNAP29, ZMYND8, LRP12, ABHD3, ALMS1, ETNK1, BCAP29, RPS17, ABL1, SAMSN1, WDR48, WWC2, OXSR1, ST3GAL2, IGF2BP3, SS18, STK4, PRPF3, DIAPH1, CKAP5,
SEMA4B, NFE2L2, TTF2, MELK, CCNF, CEP192, SCN9A, TANGO6, NDC80, SLC35D4, PTPRC, BSG, SLC2A3, OLA1, MDH2, N4BP2, MED15, ANKRD27, FER, HPCAL1, KIF15, ZBTB35, RHOA, ACSL4, KIZ,
SEL1L3, IQGAP1, DPF2, NEBL, SFSWAP, ZCCHC7, CMTM4, NARS2, SLC44A2, PTGES2, IBTK, RBBP8, RPRD1A, CR1L, HIPK3, ADD3, NSD1, GPAA1, AKAP11, ECPAS, PIF1, EIF4G3, GLRX3, AK2, DYNC1LI1,
GOLGA2, N4BP1, ARID1B, MKI67, VKORC1L1, KDELR1, CEP85, BCL2L12, UNC13B, PHKB, CEP85L, GABPB2, PGPEP1, AIG1, FAM13B, PDCD10, PRKCB, TFPI, TRRAP, AGO3, GNB1, PHC3, TFRC, PTMA, NPLOC4,
SLC25A13, ZNF804A, KAT2B, DCAF10, MTHFD1L, SYNRG, STRBP, STXBP5, FDPS, ABCA7, RCSD1, USP48, FTH1, MEIS2, NCOA3, DNAJC7, TRMU, NDFIP1, RAD17, TYW1, IRF3, KCNMB3, EDARADD, DOT1L, YWHAB,
APTX, PTH2R, PPP2R5E, ZNF106, HNRNPA3, TCAIM, MGME1, MEIOB, ZFAND3, USO1, MRPL13, KIFC3, CHML, EPRS1, KDM5B, LDLR, WAC, FKBP5, PCDH9, ANKIB1, KRIT1, ADGRB3, SH2B3, MCM4, ACTR3,
NUDCD3, CLEC16A, FHIT, CMIP, CERT1, DARS1, PPM1E, DNASE1, ERI3, TUBB, FAM168B, AGL, CELF2, SUGP2, RBM15, MED13L, ILRUN, STAT5A, RNF38, ASF1B, ANKS1A, FBXL13, UBXN2A, EPAS1, MSN,
CBFA2T3, SPRED1, CDK7, ESYT1, RPS19, OGDH, CDC42BPA, ATP2B4, SLC30A6, INTS1, CCT5, ZNF407, POTEF, UBE4B, VPS13C, IPO7, MBNL1, RPL27A, ATP2C1, DTNBP1, TOMM20, INTS9, MCM3AP, DDX39B, PEX14,
CEP83, CEP162, TMPO, DSTYK, PLCL1, KNL1, PRAME, ARHGAP11B, PPP1R21, KIF20B, ST3GAL3, MTFR1, CPED1, HDAC2, MYB, NUSAP1, TBC1D5, CDKAL1, LPIN1, UBE2E3, PHYKPL, ZFP36L2, P4HA1, ATP6V0A2, POLR1A,
FAM120B, CLIC1, TMEM165, CDC25C, PJA2, BRI3BP, UBR4, GFPT1, WDPCP, FGGY, XPR1, CNOT2, QPCTL, BCL2L1, EYA3, ATP5IF1, TUT4, NFATC3, FLNA, KHDRBS1, MTCL2, ACSM3, RHBDD1, LTBP1, PARK7,
SND1, FBXW8, WRN, PAAF1, HSPA4L, AAGAB, SNF8, MBOAT2, SLC22A4, OSBPL3, MECP2, LRP5, PPA2, STIL, RPL22, NEDD4, PTBP3, MAN1A2, MCFD2, SCARB1, PWP1, PREPL, TNPO3, NIPA1, PRR11,
TAOK1, FANCD2, TOP2A, DOCK8, CNTRL, MAPK1, GNAQ, TBC1D23, SPPL3, EIF4G1, CCDC57, TUFM, MDN1, RFX2, SRPK1, NACA, TAF15, ARHGEF7, ELAPOR2, BCL2L13, RERE, UBP1, ZDHHC14, ZNF429, RNF157,
KDM1A, HSP90B1, ASPM, MEF2C, ATP5F1D, TPR, MYO1D, PTK2, ADAR, TRIM56, PSME4, SQLE, ITCH, PLEKHM2, GSTP1, PPIB, TUG1, RPS6KC1, PHF21A, TMEM108, MBNL2, GART, ROCK1, IGF2R, FAM171A1,
ZNF212, LRRC8B, MYO3B, GRID1, CYP20A1, TRIM28, CBL, MOB3B, KIF18B, LIMS1, TNRC18, PSME3IP1, VWA8, UBAC1, KIF14, USP47, R3HDM1, ARHGAP21, SLCO2B1, PABPC1, FANCB, CREB3L1, ABHD18, NDUFS1, BAZ2B,
PTPRA, RBM20, RCC1L, NOL4L, ZFPM2, RUSC2, ENOSF1, SEC24D, WWP1, NEU3, MOB1B, LAPTM5, TRIM27, ZNF138, KDM5A, IFNAR1, KPNB1, MROH1, KNTC1, KRT8, NHP2, ZKSCAN1, ODF2, MED12, LIN28B,
ANGPT1, ATF7IP2, KLHDC10, BRCA1, GALNT10, ZNF398, PHF14, EIF2S3, RPAP2, SLC25A5, PSMD12, CCAR1, ARHGAP18, FAM117A, CDC27, CCDC88A, HNRNPU, SCLT1, JMJD1C, DNM1, CLINT1, CELF1, GATAD1, GAB2, SMC1A,
NSMCE2, CLASP1, MTREX, HECTD4, YAF2, ECHDC1, ZC3H7A, CDK12, FNDC3A, GRAP2, GPR107, SGMS1, NIBAN1, REST, CDR2, ARID2, CEP170, RALA, NOSIP, SPTBN2, NUP153, AP2B1, SEC31A, PRKDC, SNX3,
VCL, RYBP, CENPF, DAPK1, AHCYL2, RSBN1L, RAB10, TUBGCP5, TMEM245, PLCB1, SNX25, BUB1, CLNS1A, PDE7A, GLMN, BCLAF1, FBXO22, SEC63, ACOT7, SENP6, NT5C3A, BUB1B, KIF2C, SP3, TRAK1,
NUCB1, RAI1, LRP8, NSMAF, BMP2K, SNX9, ANK1, TAC4, CAPZA1, ADAMTS3, SHPRH, ZBTB43, STRN, EMC1, TACC3, SLC1A5, CD58, CFAP251, ACTN4, PRKAR2A, PCM1, PRR16, ZNF846, CFLAR, TFCP2,
SLC2A13, MAN1A1, PTPN11, AKAP9, FBXW7, RNF213, ELOVL6, CYREN, MAML2, LYRM7, EPC2, ARTN, SRPK2, OSBPL9, CRPPA, AGPAT5, TOP6BL, KPNA6, SAMD4A, RNF145, PPARD, FAF2, HIBADH, CTNNA1, CWC27
